Organism: Mus musculus
Source: Enrichr library RNAseq Automatic GEO Signatures Mouse
Set type: genes differentially expressed between conditions of a GEO RNA-seq study

Up-regulated or higher (250):
Cux1, Ccn3, Igfbp4, Vldlr, Tnfaip8, Ei24, Dmxl2, Bnip3, Mpeg1, Cbx3-ps6, Gm15542, Anxa4, Alox5, Slamf8, Prg2, Tyrobp, Rab44, Ncoa4-ps, Prnp, Il1a, Fcgr2b, Ly6c2, Tbc1d4, Tespa1, Plac8,
Nrp2, Rgs18, Mid1, Clec4n, Lrig1, Cd93, Il2, mt-Nd2, Gm6311, Gm15452, Tma7-ps, Akr1c12, Itga2b, Pla2g4a, Nfe2, Cpa3, Bnip3l, GM10717, Msr1, Tarm1, Egln1, Cybb, Gm6039, Ca2, Ccl9,
Serpinb1a, Adgre4, Txnip, Ctss, Ccl17, mt-Nd4, Rab11b-ps2, Gm20689, Gm3788, Lad1, Mgarp, Gsap, Csf2rb, Atp6v0d2, Ltf, Rnf19a, Psap, Clec7a, Gcnt1, Ca1, Nt5e, App, Lgals3, Sema4f, Gm17132,
Acod1, Tnfsf4, Fnip1, Or10aa1, H2-Eb1, Cd200, Pirb, Ctla4, Ccr1, Slc2a3, Themis, Slc7a2, Penk, Pfkfb3, Sap18, Icos, Il1b, Pla2g7, Fcer1a, Prss34, Mpo, Lpl, Ccl22, Itgax, Ly6i,
P4ha1, Dstn, mt-Cytb, Pilra, Ccl6, Igsf6, H2-Aa, Tnip3, Tgm2, Tlr4, Irak3, Klrc2, Il1rn, Atp6-ps, Cd55, Itgam, GM10718, Btla, Pf4, Acsl1, Emilin2, Arrb1, Anxa1, Gda, Ctsg,
Ptprk, Ncf2, Kdm3a, Stom, Epx, Il1rl1, Cd63, Tnfrsf9, Dcstamp, Gm3298, Serpinb2, Clec4e, Ankrd37, Arrdc4, Pygl, Lyn, H2-Ab1, Ncoa7, Rpl10a-ps1, Filip1l, Fcer1g, Alox5ap, Btk, Bcl2a1a, Plod2,
Clec5a, Tnfaip2, Sirpa, Tal1, Itih5, Tent5a, Arsb, Gm13237, St6gal1, Hgf, Met, Sell, Rassf4, Gm42669, Ccl24, Cc2d2a, Ear6, Hk2, Ahcyl, Ms4a2, Csf1r, Mmp12, Cfb, Col6a1, 1700024B05Rik, Rps12l1,
Apol7c, Tgfbi, Plau, Fpr2, Chil3, Mrc1, Plxnc1, Ak4, mt-Atp8, Plk2, Pmaip1, L1td1, Syk, Cd226, Lyz2, GM10801, Ms4a3, Hdc, Prelid2, Serpina3g, Clec4a2, Rragd, Xkrx, Spin4, Hp,
Ahr, Rnf128, mt-Nd5, Cxcr4, GM10720, Angpt1, Fam162a, Tfec, Cpm, Cp, Atp8b4, Cfp, GM10722, Gpnmb, GM10719, Hecw2, Lmo2, Inka2, Mcpt8, Map3k8, Stx3, Ndrg1, Akr1c13, Fcgr3, Myh10,
Gm17538, Myof, Ngp, S100a9, S100a8, Sdc4, Muc13, Rab38, GM10721, Hectd2, Pdk1, Trgc1, Nr4a2, Ppbp, GM11168, Serpine2, Abhd18, Myh7, Ifitm3, GM10800, Tlr1, Ptafr, Ifitm1, Mgst1

Down-regulated or lower (249):
Rpl37, Il12rb1, Uqcrfs1, H2ac20, H4c2, Sik1, Mib2, Rps13, Cct4, Gadd45g, Ndufb6, H2bc24, Rpl34, Gm7367, Ccdc107, Samhd1, Chst2, Chpf, Rps29, Vars1, H3c4, Mrps16, Pgam1-ps2, Rpl22l1, Ly6a,
Kif3a, Scd2, Abhd17a, Lamc1, Rpl27a, Ipcef1, Cd6, Ikzf3, Rex1bd, H2az1, Calcrl, Mri1, H3c10, Rpl36, Rpl27, Rplp1, Abca1, Tubb2a, Slc7a5, Rpl35a, Rpl27-ps3, Hax1, Cd5, Pam16, H1f4,
Rpl10-ps6, Afp, Fads2, Mid1ip1, Il4, H4c8, Slc39a4, Osbpl9, Psmb3, Metrn, Rab11fip4, H3c15, Srebf2, Rps13-ps1, Il13, Bcl2a1b, Cyp11a1, Csnk2a1-ps3, H2ac11, H2ac8, Sco2, Ptpn18, H3c7, Srxn1, H2ac12,
Rpl10a, H3c6, Nme2, Gm9794, Havcr2, Prxl2a, Pck2, Srebf1, Trp53i11, Timm8a1, Rps12-ps3, Sytl2, Tars1, Cdt1, Sgms1, H1f5, Sap18b, Il7r, Trib3, Ydjc, Socs1, Sema7a, Hnrnpa0, 1810049J17Rik, Glrx,
Tap2, H4c12, Maf, Slc25a40, Pla2g12a, Chac1, Plscr1, Dhcr24, Gbp10, Mthfd2, H2ac4, Rabac1, H4c9, H4c11, Txn1, Sft2d1, H2bc6, Csf2, Aldh18a1, Gadd45b, Ldlr, Dok1, H3c11, Fdps, Chchd10,
H4c17, H4c16, Tnfrsf8, H2af-ps2, H2bc12, Prdx3, Sesn1, Asns, Nrn1, Scd1, Garin3, Slc16a1, Igtp, Gask1a, Tbx21, Mrpl36, Exosc4, H4c3, Pparg, Clic4, H2bc4, Rps7, H2ac6, H3c2, Atf4,
Ifrd2, Gvin1, CAAA01147332.1, Rpl10, Naa10, Uqcrq, Glmn, H2ac18, Bspry, Tbl3, Ly6c1, Ccdc85b, H4c18, Atp5mc3, Rbm42, Mrps12, H2ac13, Akr1c18, Junb, Rps20, Rps2-ps10, Ajuba, H2bc9, Tnfsf8, Rpl13,
Dusp2, H4c1, Pold1, Erdr1x, Rcc2, Scand1, Ormdl3, HIST1H2AP, Acsl3, Npm3, H3c3, Ccl4, H2bc11, Ppp1r14b, H4c6, H2ac10, Tesc, Rplp2, Gsn, Phldb1, Pth, Cd47, Hsd17b10, Chchd2, Psph,
Tbkbp1, Plaat3, Rpap2, Cars1, Gpm6b, Mars1, Rps23, Sytl1, Rnaset2a, Rasal1, H4c4, Rps21, H4c14, Abcg1, H3c13, Cebpb, 6430571L13Rik, Ccdc88b, H2ac19, Map1s, H2bc15, H2ac7, Lars1, Slc7a3, Slc25a1,
H3c1, Nars1, Arl4c, Hmgcs1, Rpl15-ps6, H2aj, Gm15280, H2bc8, H2ac15, H2ac22, Pmvk, Gzmb, H6pd, Rps14, Prmt7, Fpgs, Plec, Shmt2, H2bc13, Tmem147, Jund, H2ax, Txnrd1, Gars1

Gene list: Age-Related Dopaminergic Innervation Augments GSE137968 1
Study: GSE137968
